Organism: Homo sapiens
Source: Enrichr library LINCS L1000 Chem Pert
Set type: genes differentially expressed after treatment with a drug or compound
Resource: https://clue.io/

Up-regulated or higher (82):
ACBD3 ACSBG1 ADD3 ADH5 ANO2 AP3S2 ARFRP1 ARG2 ATP6V0C ATP9A BAD BBX BIRC5 BTBD3 C5 CALY CCDC81 CCNC CCT8L2 CCZ1 CD6 CD68 CD7 CDC25B CDK6
CGREF1 CH25H CHML CHP2 CHRNG COMMD4 CRTC3 CTF1 DENR DOCK6 DPT DVL1 EPS8 ERBB3 ERG28 FAIM FAM149B1 GABRP GDI2 GINS3 GOLPH3 GOSR1 GUCY1B1 GUCY1B2 HOOK2
IFT57 ITGB3 ITGB4 ITPR1 KIAA0753 KSR1 MAB21L1 MAGEB2 MARS1 NABP1 NOTCH1 NPBWR2 NR2F6 NR4A3 NRTN PMP22 PNLIPRP2 PRP4K PTBP2 PTK2B PTMA RARB SIGLEC8 SPICE1 ST3GAL6
TBKBP1 UTP25 XK ZNF593 ZNF783 ZNHIT2 ZNHIT6

Down-regulated or lower (68):
- HLA-DRA (major histocompatibility complex, class II, DR alpha)
- KBTBD2 (kelch repeat and BTB domain containing 2)
- G3BP1 (G3BP stress granule assembly factor 1)
- CNOT4 (CCR4-NOT transcription complex subunit 4)
- BCL2L1 (BCL2 like 1)
- PSMB5 (proteasome 20S subunit beta 5)
- ITCH (itchy E3 ubiquitin protein ligase)
- ASAH1 (N-acylsphingosine amidohydrolase 1)
- FOXN1 (forkhead box N1)
- ADCY9 (adenylate cyclase 9)
- ITGA10 (integrin subunit alpha 10)
- PPIA (peptidylprolyl isomerase A)
- AKAP13 (A-kinase anchoring protein 13)
- EXO5 (exonuclease 5)
- TMEM109 (transmembrane protein 109)
- TSPAN4 (tetraspanin 4)
- FMO3 (flavin containing dimethylaniline monoxygenase 3)
- PPFIBP2 (PPFIB scaffold protein 2)
- APMAP (adipocyte plasma membrane associated protein)
- DLX5 (distal-less homeobox 5)
- ENPP1 (ectonucleotide pyrophosphatase/phosphodiesterase 1)
- HLTF (helicase like transcription factor)
- TMEM230 (transmembrane protein 230)
- DECR1 (2,4-dienoyl-CoA reductase 1)
- RAB3GAP2 (RAB3 GTPase activating non-catalytic protein subunit 2)
- ATP2B1 (ATPase plasma membrane Ca2+ transporting 1)
- CEP164 (centrosomal protein 164)
- ANO10 (anoctamin 10)
- RAB11FIP2 (RAB11 family interacting protein 2)
- CCDC22 (CCC complex scaffolding subunit CCDC22)
- DDX19A (DEAD-box helicase 19A)
- CDC14B (cell division cycle 14B)
- ECD (ecdysoneless cell cycle regulator)
- IGFBP1 (insulin like growth factor binding protein 1)
- ATP6V0E1 (ATPase H+ transporting V0 subunit e1)
- GNS (glucosamine (N-acetyl)-6-sulfatase)
- HTR3A (5-hydroxytryptamine receptor 3A)
- NRXN2 (neurexin 2)
- CALHM2 (calcium homeostasis modulator family member 2)
- ABCG1 (ATP binding cassette subfamily G member 1)
- C1orf35 (chromosome 1 open reading frame 35)
- HTR5A (5-hydroxytryptamine receptor 5A)
- PPP1R17 (protein phosphatase 1 regulatory subunit 17)
- H2BC8 (H2B clustered histone 8)
- DR1 (down-regulator of transcription 1)
- PDE4DIP (phosphodiesterase 4D interacting protein)
- CRYZ (crystallin zeta)
- IDS (iduronate 2-sulfatase)
- TNFRSF4 (TNF receptor superfamily member 4)
- CORO1A (coronin 1A)
- PLPP1 (phospholipid phosphatase 1)
- APBA1 (amyloid beta precursor protein binding family A member 1)
- ASMTL (acetylserotonin O-methyltransferase like)
- CASKIN2 (CASK interacting protein 2)
- CPOX (coproporphyrinogen oxidase)
- NSUN6 (NOP2/Sun RNA methyltransferase 6)
- GINS2 (GINS complex subunit 2)
- LARP4 (La ribonucleoprotein 4)
- NCK2 (NCK adaptor protein 2)
- DRAM1 (DNA damage regulated autophagy modulator 1)
- GNAT1 (G protein subunit alpha transducin 1)
- C2 (complement C2)
- CHCHD7 (coiled-coil-helix-coiled-coil-helix domain containing 7)
- OTOF (otoferlin)
- CYP1A2 (cytochrome P450 family 1 subfamily A member 2)
- DPP4 (dipeptidyl peptidase 4)
- BMP15 (bone morphogenetic protein 15)
- CD80 (CD80 molecule)

Set: CPC006 MDST8 6H-promazine hydrochloride-10.0
